# FBXO44

Organism: Homo sapiens
Source: CM4AI KOLF21J CRISPRi Gene Perturbation Atlas, Harmonizome

Up-regulated genes (200):
DNTT, IL26, DDIT4, PYHIN1, TNNI2, AMIGO3, LGALS2, PRR29, MRPL19, DBX2, FAM76A, AWAT2, CASP4, CCN5, BMP5, COX7B2, MYF6, C3orf22, SCG2, OR56B2, OR4M2, CALHM5, NUFIP2, AMIGO2, SLC38A8,
SCN10A, SKOR1, SRMS, BEND2, GPR162, PNLIPRP2, XPNPEP2, H3C11, MUC20, CDKN2B, SELL, XPO7, CCNI2, CSTA, ALDH8A1, GSG1, CISH, TRIM75, DDN, H2AC1, FGD2, SLC30A3, IQCF1, PRSS37, REELD1,
PATE2, C17orf107, TMEM181, OSR1, CRACD, DMRT1, GRP, CD226, ASB9, CHAC1, KCNV1, TRIM15, CLBA1, OR8J1, GRB10, RNF17, CADM1, TEKT2, GPR149, IL4R, MAMLD1, CYP4A11, PPIAL4H, ABTB3, BOC,
PPP3R1, UPK1B, GPRASP1, ITPRID1, ISL2, HGFAC, HOATZ, TMEM271, POLDIP2, HSPA4, SLC52A1, GIMAP4, GOLGA7B, NCK1, TMEM52B, PIWIL1, CCDC17, RSPO3, ATP12A, JMJD8, BMP8B, AQP8, TMEM119, APOBEC4, ASB15,
RHEX, PDZD9, PRAM1, CCR3, NXPE4, PCDHGB1, CLEC4A, ZFAND3, TTLL13, CPSF4L, BCAS2, ACLY, DCT, HTR3C, PLAAT2, GLT1D1, ZNF98, CFAP20DC, ATP2C2, ATOH8, WEE2, ITGAM, CATSPER3, TFAP2B, C8orf89,
RBBP8NL, OR5K1, PTPN20, HLX, ROS1, SELENOF, CLEC4F, ZNF431, PRR15L, ZCCHC18, CAPN8, ZSWIM2, LPP, BTNL3, TBX1, UMODL1, OR10A2, GPR132, SUGCT, NKX6-2, SLC17A3, AKR7A3, CLEC14A, HLA-DQA1, TAS2R20,
PTGER3, TP63, ARNT, HAUS2, LOC122455340, DHRS9, NBEAL2, IRF7, NME7, DNAAF6, GJD2, C1QTNF9, KRTAP10-7, C1orf105, TUBB8, TCAF2, KIAA0930, SYCP2, PRPF38B, SLPI, CFHR4, PCSK9, FAM187B, CLCA1, RAB41,
NUPR1, VMO1, PGC, OR7D2, PDZD4, VIPR2, NIPAL4, OLIG2, CIZ1, GJC2, PNLIP, LAPTM5, SPOCK2, HBA2, RCVRN, BIRC3, PLEKHG2, TEKT1, VSIR, SLC44A2, SPAG8, LOXL4, GLYATL3, TIA1, KLK2
